# ATMIN

Organism: Homo sapiens
Source: Harmonizome dataset CM4AI KOLF21J CRISPRi Gene Perturbation Atlas
Set type: gene perturbation
Association: gene-gene perturbation associations by differential expression of gene A following perturbation of gene B
Measurement: gene expression by RNA-seq

ATM interactor.  (NCBI Entrez Gene Database, 23300)

Increased expression (285):
ADAM29, SHISA7, TMEM233, ABCG2, ZC2HC1B, IDI2, MESP1, ADGRG3, SSTR1, PNMA5, ANPEP, CCDC27, CLCNKB, XCL1, SULT1A3, IMPG2, DHDH, FCER2, FAM110D, LHX1, IL21, RAD9B, MZB1, CRYGN, B3GNT4,
AMER2, WNT2, WT1, CORT, CSMD3, SLC26A1, SLC5A4, FETUB, PDYN, SERPINA10, DCAF4L1, PRICKLE4, KREMEN2, PON1, RAX, CELA3A, CELF6, IGFL4, UNC13C, GJA10, SULT1A2, SNPH, KCNIP2, TTLL8, NEUROG3,
GJB3, IDUA, HBD, C1R, VCX, TAS2R13, ACOT12, NOTUM, BHLHE40, NFAM1, GPR25, GPR21, GIMAP7, C19orf38, LYNX1, FBLN7, ADGB, POSTN, CA7, DNTTIP2, MRC1, INHBB, LOC114841035, H1-6, STING1,
USP6, UNC93A, FKBP6, CLDN14, ZC3HAV1, HTRA4, ACTA2, APOBEC3G, GRID1, ANO3, GASK1B, HJV, CALHM5, SPATA31H1, SRARP, H3-7, MINDY4B, CFAP73, TMEM272, MUCL3, DEFB131A, CFAP299, GARIN1A, SLC49A3, RTL5,
TMPRSS7, TMEM190, MYPN, NPFF, PIWIL1, TLR2, TMEM236, CATSPERD, TNFRSF18, CCDC13, TFPI, OASL, PCDHA1, NCAN, FPR2, CCR3, MS4A13, FAM131C, DOK2, MYL10, LY6K, ARMCX5-GPRASP2, SPATC1, ZNF705A, GATA5,
ZG16B, LTF, ROPN1, OR10AG1, TAS1R1, AACS, SPHK1, TMEM45B, ABCB5, PRAM1, KMO, CFAP47, CALML6, FBXO40, MRPL19, KCNC2, GABRD, CPO, CARD9, SLC17A8, NOS2, APOL5, LGALS14, OR14A16, CYP2C19,
FGF17, LYPD5, LST1, TAPBPL, PLGLB1, PROZ, GBA3, ADAM7, C2CD4A, DRD3, CALHM2, LAIR1, TPSB2, CGB2, SERINC4, TREH, NPBWR1, WFDC5, CRHR2, DYTN, PCDHGB4, CLIC2, SLC13A3, DNAH12, KISS1,
IL1A, SPATA45, IFITM5, KLF4, PAGE4, LDHC, TTC29, NPR3, FXYD2, DEF6, PITX2, GPD1, C5orf47, DKK2, BOC, SNAP91, KRTAP8-1, PRSS27, GSTT2, ABCA6, NDUFB2, TMEM200B, EMCN, DMRTB1, CAMK1G,
EVI2A, CCDC87, OPTC, CNGB1, C11orf42, GPR149, NBPF20, FRMPD1, PADI1, TNS2, KCNK10, CCDC166, GPRC5D, SHISA3, EFEMP2, SPATA16, GPR179, LRRC38, ZBTB4, FBXO4, SLCO6A1, NPW, RFESD, JAKMIP3, NME5,
SMUG1, KLK5, FPR3, DHRS2, SFRP2, ATP8A2, CMTM8, TMOD3, ACTR3B, HAS3, ZNF418, ROMO1, PKD1L1, SEMA3G, USP53, PLA2G4C, CDKN1A, TNNI3, RASEF, PPOX, HADHB, SLC38A2, SRP19, RPL17, CNOT1,
RPS6KB1, UPP1, NIFK, TPT1, IFT20, EIF1, SSNA1, RPS15A, PDCD5, RPS3A, CASKIN2, ART3, RPL7, TMEM219, FRMPD4, GSAP, EFCAB5, GPER1, ANK2, IKBIP, DYRK3, DMGDH, UBAP2L, BACC1, ZNF234,
MGAT4C, LPL, PHAX, TMEM260, TCEAL5, SLC16A4, TAFA5, CSNK1G1, GAPDH, PPP1R14B

Decreased expression (104):
ARHGAP24 ZNF311 POPDC1 COX6B2 MRPL48 PIDD1 NBN PLEKHB1 NRN1L SYNE2 WFIKKN1 CABYR ZC3HAV1L ZBTB7C H2AC8 GAMT MIS18BP1 PUM1 PKD1 TMC8 FOXO6 ARHGEF25 IL23A FLNC ASCL3
SCTR TMEM81 BMP2 CHD5 COMMD3 COL6A6 FOSL2 SNX24 PCDHA6 ATP13A4 ABCC9 LYST RGL4 B3GALT4 KHDC3L PLK5 LEAP2 SLC31A2 RPS21-DT RASL12 PYGO1 CCNA1 CHAD LIN9 SIN3A
SNRNP40 DNAAF10 NXNL2 PNMA6A HDAC10 ZNF454 LIG4 PACSIN1 ACCS NBPF26 TUBGCP6 LY6G5B TIGD1 WWC3 ZNF433 LYRM9 ZBTB6 SLMAP JARID2 PAXBP1 PCGF1 PARP1 FBXO17 MAEA SLC66A1
SACK1G KLHL25 WIPF2 TSG101 PKM RALGPS1 RSPO2 TSR1 MIER3 TRAIP EAF1 ESYT2 OSGEPL1 MTOR THUMPD2 ACOT13 TRIM8 CSRNP1 PLEKHA5 PRRG2 CHD6 ARAF ZFHX3 BARD1 BCL11A
NUCB2 SPTBN1 TESK2 VRTN
